Gene list: A549 VELIPARIB 100NM 24H
Species: Homo sapiens
Database: Enrichr library Sciplex Drug Perturbation Signatures 2025
Set type: genes differentially expressed after treatment with a drug or compound
Resource: https://jaspar.elixir.no/

Up-regulated or higher (500):
ABCG2, ACLY, ACSL3, ACTN4, ACTR2, ADAR, ADGRG6, AFTPH, AKAP1, AKAP12, AKR1B10, AKR1C2, AKR1C3, AKT2, ALDH1A1, ALDH3A1, ANKRD50, ANKRD52, ANLN, ANXA1, ANXA2, AP1S3, AP2A2, AP3B1, ARHGAP11B,
ARHGAP21, ARL6IP1, ARPC1B, ARSD, ASPH, ASPM, ASXL2, ATAD2, ATAD2B, ATP1B1, ATP2B1, ATP6AP1, AUP1, AURKA, B3GALNT2, BAZ1B, BDP1, BICD1, BID, BLTP3B, BLVRB, BMPR2, BRCA1, BRD3, BRI3BP,
BSG, BTG1, C2CD2, CADM1, CALM1, CALM2, CALR, CAMK2G, CAND1, CAPNS1, CASTOR2, CBX3, CBX5, CCT3, CCT7, CD151, CD81, CDC25C, CDC42BPA, CDC42SE2, CDC45, CDK12, CDYL, CEACAM6, CEBPZOS,
CELSR2, CENPE, CENPF, CENPK, CENPP, CEP112, CEP350, CHD6, CHD7, CHST11, CKAP4, CKAP5, CLDN2, CLIP1, CLPTM1, CLTC, CNTRL, COL5A2, COLGALT1, COX6A1, CPLANE1, CREBBP, CST3, CTSB, CWF19L1,
CXCL5, CYP20A1, DAND5, DCAF7, DCBLD2, DDX56, DENND1A, DEPDC1B, DGKD, DGKG, DHDDS, DHX15, DIAPH1, DICER1, DKK1, DNM1, DNMT1, DOT1L, DPP8, DPY19L1, DSPP, DTD1, EDARADD, EFR3A, EIF2AK2,
EIF3A, EIF4E, EIF4G1, ENC1, ENO1, ENOSF1, ENOX2, EP400, EPAS1, EPB41L1, EPB41L4A, EPRS1, ERN1, ETFA, EXOC4, FADS2, FAT1, FBXW11, FCHO2, FCHSD2, FDFT1, FLNA, FLNB, FTL, FUS,
GANAB, GAPDH, GCNT2, GK5, GKAP1, GMPS, GNPDA1, GPATCH2, GPC6, GPS2, GPX2, GSPT1, GTSE1, GULP1, H1-3, HACD3, HADHA, HEATR1, HEATR5B, HECTD1, HELZ, HERC4, HS2ST1, HSP90AA1, HSP90AB1,
HSPA5, HSPE1, IGFBP4, IGSF11, IL18, ILF3, IPO5, IQGAP1, ITFG1, JARID2, KAT6A, KCTD1, KDM2A, KIF11, KIF14, KIF18B, KIF20B, KMT2A, KNL1, KPNA2, KPNA6, KPNB1, KRT18, KRT7, KRT8,
KRT81, KTN1, LAMB1, LAMC1, LAS1L, LDHB, LDLR, LDLRAD3, LONP1, LSM7, LTA4H, LYPLA1, M6PR, MACF1, MAP4, MAP4K5, MAPK14, MAPKAP1, MARCKS, MAVS, MBNL1, MBOAT7, MDH1, MED13L, MEIS2,
METTL21A, MGST1, MINPP1, MIS18BP1, MKI67, MLEC, MMAB, MPG, MPHOSPH9, MRM2, MRPL20, MRPS21, MTMR9, MTPN, MUSK, MYO10, NAA50, NACC2, NCAPD2, NCOA3, NCOA6, NDC1, NEDD4L, NETO2, NFIA,
NFIB, NLN, NMT1, NOL10, NOP14, NPRL3, NQO1, NRAS, NRCAM, NRDC, NSD3, NT5C3A, NUAK1, NUCKS1, NUMA1, NUP107, NUP160, NUP93, PANK2, PARD6B, PARVA, PBX3, PCDH9, PCGF6, PCSK5,
PCYOX1, PDE10A, PDE4B, PFKP, PFN1, PHGDH, PHPT1, PIP4K2B, PKM, PLCH1, PLEC, PLEKHB2, PLOD1, PLP2, PLS3, PLSCR1, PLXND1, PM20D1, POLK, POLR1A, POLR2A, POLR3A, PON2, PPHLN1, PPIB,
PPIG, PPIL2, PPP3CA, PRKDC, PRMT3, PROCR, PRR11, PRRC2C, PSMB2, PSMC3, PSMD1, PSMD8, PTBP2, PTMS, PTPN11, PTPN14, PTTG1IP, PUM2, PUM3, PVR, PYGB, QKI, QSER1, RAB11A, RAP1GDS1,
RBBP6, RBBP7, RBFOX2, RBL1, RBM15, RDX, RERE, RETSAT, REV1, RFWD3, RNF213, RNF4, RNF43, RNGTT, RPAP3, RPL10A, RPL13A, RPL14, RPL15, RPL19, RPL23A, RPL27A, RPL30, RPL36A, RPL36AL,
RPL37A, RPL38, RPLP0, RPLP1, RPLP2, RPS16, RPS2, RPS27A, RPS3, RPS5, RPS7, RPS8, RPSA, RRM2, RSU1, RUVBL2, RYBP, S100A10, SCD, SDHA, SEC23A, SEC63, SELENOI, SERBP1, SET,
SETD2, SF3A2, SFMBT1, SFPQ, SHARPIN, SHLD2, SLC12A2, SLC1A5, SLC20A2, SLC25A3, SLC27A2, SLC2A6, SLC38A2, SLC7A1, SLC7A11, SLF2, SLK, SLTM, SMAD3, SMARCA4, SMC6, SMCHD1, SMIM44, SMURF1, SPATS2,
SPCS1, SPCS2, SPINT2, SPPL3, SPTBN1, SREBF1, SSR2, ST3GAL5, STAG2, STAU2, STT3A, SUCLG1, SUPT3H, SYAP1, SYT1, TAF1D, TAF3, TAX1BP1, TBC1D16, TBCK, TBK1, TCTN3, TEAD1, TERF2, TFAP2A,
TFRC, TGIF1, THOC2, TK1, TKT, TLE1, TLK1, TLN1, TM4SF1, TM4SF4, TMBIM6, TMEM97, TMOD3, TMSB10, TNKS, TNPO3, TOMM20, TOP2A, TOPBP1, TPD52, TPM3, TPT1, TRAPPC6B, TRIM24, TRIM28,
TRIM37, TRIP11, TRMU, TRPC4AP, TTL, TTLL10, TUBA1B, TUBB, TUBB4B, TXLNA, TXNRD1, TYW1, UBA6, UBB, UBC, UBE2E2, UBE2I, UBR4, UBXN2A, UCHL1, UCK2, UGDH, UGGT1, UGP2, USO1,
USP7, USP8, UTP14C, UVRAG, VASP, VCAN, VCP, VEGFC, VKORC1L1, VOPP1, VPS72, WDR11, WDR41, WNK1, WWTR1, XRCC2, XRCC5, YIF1B, YY1, ZMYND8, ZNF24, ZNF33B, ZNF451, ZRANB3, ZSWIM6

Down-regulated or lower (500):
BMPR1B, MSI2, FOCAD, HERC1, TYK2, HNRNPK, RPL6, SPAG9, CDK19, PTPRK, ZNF236, DNMT3A, SMAD2, DNAAF9, UBE3C, MPRIP, PDE4D, KATNBL1, CRIM1, EFNA5, QRICH1, VCL, FBXL17, TULP4, RAB5A,
PIGU, FMNL2, SPSB1, CTNND1, SLC35F3, KLF5, LRP11, PEAK1, EPS8, AGPS, ACBD3, RPS14, ARPP19, B4GALT1, UHRF2, PLCB4, SMAD5, ABCC2, MED15, UBE2R2, MEGF9, PCNX2, CAPZB, DNAJC7, HBP1,
MORF4L2, DNAJC10, CYSTM1, DNAJA1, ELMO1, FBXL20, CSNK2A2, SERINC5, LUC7L3, CAV1, METTL16, ARHGAP5, HSDL2, VPS54, MPZL1, TM7SF3, CNNM2, TMEM135, CFAP44, KHDC4, CADM2, RNF19A, ZMIZ1, MAML3, COBLL1,
NSMCE2, OLA1, MEF2A, DPYSL2, ARL4C, TANC2, SH3RF1, ZNF207, HIBADH, FOXP1, RBM6, NTN4, HIPK2, PTGR1, NCOR1, COP1, CHD4, MAP3K20, GNB5, LPGAT1, ARPC2, TET1, YAP1, RPL18, DLGAP4,
GTF2IRD2B, PARD3B, TALDO1, SFXN1, SPATA17, ZMYND11, NAA25, MUC5B, STK24, TRIM33, OSBPL9, ALDH3A2, ASAP1, HDGFL3, TRIO, PCMTD1, UBR5, GPCPD1, MYO1E, MAPK8, KLHL5, ARHGEF3, SHLD1, C5, MANF,
GOLM2, EGFR, MTDH, PKN2, NR6A1, PRKD2, WWC1, CTDSPL, SRSF4, SH3PXD2A, GFPT1, STXBP5, TTC28, AHI1, WWP1, MAP3K14, IMMP2L, DHX57, RBFOX3, ERC1, AQR, KIF5B, RNASEH2B, OPHN1, STRN3,
RHOBTB3, ZBTB5, CTDSPL2, MTHFD1L, SEPTIN6, CACNA1D, BCAS3, R3HDM2, SNAP25, ABCC4, SNX29, LPP, NFIX, ANKRD30A, ARHGDIA, YWHAG, PPP2R5E, RAPH1, GPRC5A, INTS6, SLC23A1, ATXN1, APP, NEMF, SEC24D,
MYO9B, EIF3K, BRAF, SUSD1, EZR, AHNAK2, PLS1, PAPPA, SEZ6L2, ZBTB35, CCDC91, NANS, ERGIC1, ATRN, SLMAP, FLVCR1, AGAP1, SQSTM1, CSTPP1, TCF7L2, RHEB, S100A11, TMEM230, ARHGEF28, RABEP1,
LMBR1, CPT1A, MDM2, SNTB2, PRKAR2A, PLA2G4A, SCMH1, XPNPEP3, PEMT, TAF1, SLC39A11, RPH3AL, ALPK2, ZNF518A, SLC38A10, PIK3C2A, GPHN, CELF1, CAMK2D, ANKH, ARIH1, CARMIL1, S100PBP, PLEKHH2, STIM1,
JMJD1C, AKAP13, ERC2, CUL5, MCU, NRG1, HOMER2, WDR72, GTF2IRD1, ITGA3, MARK3, CMSS1, HIP1, PPP1R9A, ZNRF1, HNRNPC, HERC2, COX5A, RORA, SIPA1L3, TNRC6B, SMARCA1, GFM1, ARMC9, ST3GAL1,
XPOT, YWHAE, FOSL1, FAM222B, RBM3, RBM39, MAU2, ELF3, LURAP1L, ST6GAL2, TCF25, PSEN1, CSDE1, USP53, FBXO17, EHBP1, APTX, ITGB1, N4BP2L2, FTO, CDIN1, ITGB5, EVI5, RTTN, PRKCE,
RRP12, XIAP, MAP3K2, MED13, LGSN, ADNP, MCPH1, B4GALT5, RHPN2, ARID1B, RUNX1, MACROD2, TANGO6, CYBA, CDS2, TNFRSF1A, MAP4K4, RAI14, FNBP4, DAPK1, CLYBL, FCGBP, RALGAPA2, PTK2, TNKS2,
ANTXR1, DDX46, ANKRD27, RTN4RL2, GABRB3, KIZ, USP25, KYNU, GLIS3, CA12, CBFA2T2, MAD1L1, PCCA, UTRN, PPP4R1, GPRIN3, MLPH, CMTM8, MGLL, TAC4, PDE7B, NUMB, TBC1D8, NINL, CYP24A1,
ZBTB20, CYRIB, PHKB, SEC16A, UBTD2, EXT1, ZNF704, DNAJC1, VAMP2, LIMCH1, ELF2, GALM, BPTF, SERPINE1, GIPC1, PHF21A, THSD7A, THSD4, GAREM1, TBL1XR1, SPECC1, CSPP1, WRN, PATJ, LARP1,
NFATC2IP, DNAH14, GNAQ, GRAMD1A, PAFAH1B1, ABCC3, BABAM2, SIK3, CNTNAP3B, PPCDC, SPIDR, PICALM, ARFGEF1, MBD5, MCTP1, MTMR3, MTUS1, CLASP1, FHIT, AUTS2, ARHGAP42, DDX55, RPS11, YIPF4, ABCC1,
SENP6, FAM13B, ZNF652, NSD1, PTPN12, BIRC6, GATAD2B, CNTN1, DIAPH2, SHANK2, SMURF2, KANK1, ACACA, MORF4L1, CDKL5, CUX1, ACER3, FGD6, CTNNB1, RAB6A, TBL1X, ARID4B, HSPA4, USP3, ARF1,
TTC17, WWOX, PLD5, HSPA9, RSF1, TNFRSF10B, RTN4, REEP3, YWHAQ, SETD5, ARHGAP18, ETV6, SUPT6H, ZFP36L1, SRRM2, RASAL2, PTPRA, MYO1D, SCAF11, RAB33B, PRR14L, TNS3, TNS4, ZNF407, CAMK1D,
STRN, LGALS3BP, GFOD2, IBTK, EDN1, UBR2, PDK4, USP9X, BTAF1, RC3H1, LINGO2, PRKCA, DOCK5, CCNY, TMC5, RPL5, NRP1, MYOF, ARHGAP26, OIP5, TECPR1, LTBP1, P4HA1, IQSEC2, TGFBR2,
PARD3, KDM5B, CHCHD3, ZNF609, RPTOR, GPR39, USP36, NUDCD3, ZMYM2, ANKIB1, PHKA2, EML4, WIPI1, CPNE8, H3-3B, SLC35F5, KYAT1, DOCK10, AGFG1, NFE2L2, ARHGEF11, PLAUR, PDIA5, PTPN1, ZNF461,
GSE1, KANSL1, NR3C1, DTL, MEGF8, SPG11, SLC22A23, PITPNA, TRERF1, AMBRA1, MUC5AC, RRN3, GIGYF2, NR4A1, ACBD6, OSBPL10, UBA2, DSG2, SH3KBP1, TAF4, CORIN, LRMDA, KIFC3, ZFAND3, KIF1B
